Set: CTDSP1
Species: Homo sapiens
Database: Harmonizome dataset CM4AI KOLF21J CRISPRi Gene Perturbation Atlas
Description: CTD (carboxy-terminal domain, RNA polymerase II, polypeptide A) small phosphatase 1. This gene encodes a member of the small C-terminal domain phosphatase (SCP) family of nuclear phosphatases. These proteins play a role in transcriptional regulation through specific dephosphorylation of phosphoserine 5 within tandem heptapeptide repeats of the C-terminal domain of RNA polymerase II. The encoded protein plays a role in neuronal gene silencing in non-neuronal cells, and may also inhibit osteoblast differentiation. Alternatively spliced transcript variants encoding multiple isoforms have been observed for this gene. [provided by RefSeq, Oct 2011] (NCBI Entrez Gene Database, 58190)
Set type: gene perturbation
Association: gene-gene perturbation associations by differential expression of gene A following perturbation of gene B
Measurement: gene expression by RNA-seq

Increased expression (226):
IRAG2, SRGN, OR9H1, TTC36, MUSTN1, DCT, WFDC6, PCDHB4, PDE1A, HMGCLL1, KCNC2, IMPG2, CDK20, MYG1, MPL, DUSP13B, DES, SLC17A6, SLC6A1, VAX2, CAPN14, TAF9B, A3GALT2, THPO, MAP3K7CL,
CHRND, MS4A4A, SLC6A4, NAPSA, PCDHA6, IZUMO4, ATP13A5, FAM153A, ZNF98, EIF2B4, GJA3, HLF, OR52H1, SERPINA11, SLC46A2, KCNE4, RFPL3, PTGFR, CTNNAL1, GNAT3, C9orf152, C8orf74, NAA11, ATOH8, DIO3,
PECAM1, PBOV1, ASB12, ENTHD1, NANOS3, BTC, PDYN, TM4SF20, C8orf48, SGPP2, CDKN2B, CEP295NL, GDNF, IGFL2, LIPT2-AS1, DOK7, FCMR, XKR3, OR52E4, ARMCX5-GPRASP2, GAPT, FAM228A, GATA6, WDR93, MYEOV,
SRPK3, MLN, ZNF593OS, CTXND1, SMIM31, CFAP299, STPG3, CLXN, GK3, CFAP65, CKM, ZNF350, FOXD4L5, HSPB6, GZMM, ADGRG1, TLR8, DNASE2B, SLC22A25, XRN1, POLR2J2, TFPI, SH3TC2, CREB3L3, LSP1,
GDF9, SHC4, FMR1NB, VCX3A, PPM1G, SAA2, CNTFR, GLIPR1L2, CCR3, DMP1, CD177, GML, SLC32A1, NPHS2, DPM1, CD248, POU2AF1, CGB7, EVPLL, KCNN4, ISL2, CAMK2A, LCN2, PLA2G4D, PCDHGB4,
FNDC1, TMEM132D, GP2, CSTA, CXCR4, S100Z, GLOD5, DGCR6, TEX19, KISS1, RASA4, SERPINB8, IL25, MEPE, PPP1R27, SMPD1, SYP, STRC, GOLGA8N, GCNT3, GPR150, MYLK2, PPP1R14B, CYP26B1, TEX12,
SPATA9, SVOP, EBPL, RIPPLY2, NT5DC4, CTSC, IBSP, CRTAM, OR13A1, FAM25C, SLC39A12, GALNT15, OR6J1, BIN2, A1CF, ARID5A, BPIFC, SLX1A, SDSL, PPP1R3G, HUNK, KCNA5, GPR179, POLR1C, ASCL1,
CD22, FGF16, NRSN1, CHRNB2, TRIM28, SPACA5, MPP4, EVPL, TMIGD2, TBC1D28, ANKRD33, ACKR1, PRR15L, GPAT2, STMND1, CYP2B6, COX15, INTS10, NBDY, E2F7, RUFY2, ZNF761, DYNC1LI1, SPEG, FKBP3,
DDX10, IRF2BP2, MMP3, ETFA, DUSP28, LAG3, CELA2B, PON3, AQP3, FUBP3, GTF2H2C, NDUFS5, GRIN2D, DIPK1A, LRSAM1, KCNC3, TRIM5, YWHAE, ARPC1A, NAP1L2, PAPSS2, ECHDC3, POU2F2, CHST15, CDC34,
PEX39

Decreased expression (102):
RARB, ABLIM3, FBLN5, HES4, MRTFB, EVA1A, SPX, RBM15, RSPH1, NWD2, ST3GAL6, RAMP1, PCDHGA12, DDTL, MED16, KIF12, GGN, DTX1, PRDM16, POLR2D, HGD, PIGG, LCORL, PCDHA9, LDLRAP1,
S100A2, PCDHB12, GSG1, AGT, VPS26A, CRIP1, TFR2, STX8, TRIB1, COPS7A, ODAD1, KLK13, SLC71A2, GDPD5, CTSF, CTSK, IDI2, CD247, DPH5, TSPAN16, SPDL1, CBX1, ARG2, ANO3, AHNAK2,
ASRGL1, GFI1B, DYDC1, RIPK4, NHERF1, F3, CD4, IFI16, FNDC11, MSH5, S1PR1, CILK1, TDP1, PLEKHA3, RALB, VCL, TRIOBP, ARRB1, ERCC4, SVOPL, ZC3H12A, ANGPT2, RIC8A, PEX26, MCM3AP,
FLYWCH2, MRO, TMOD1, ZNF202, CTPS2, GPRASP2, WTAP, MFN2, CTC1, KLHL12, LIMS2, ADAMTS5, RSPO4, IRF9, ZNF592, SENP6, BID, KCNK1, ZNF488, PCNT, UBE2Z, KANSL1, XPC, ULK1, RWDD3,
VPS9D1, WAC
